# CPC014 HA1E 6H-BRD-K49865102-10.0

Organism: Homo sapiens
Source: Enrichr library LINCS L1000 Chem Pert
Set type: genes differentially expressed after treatment with a drug or compound
Resource: https://clue.io/

Up-regulated or higher (47):
- TMEM109 (transmembrane protein 109)
- RAB5A (RAB5A, member RAS oncogene family)
- PXMP2 (peroxisomal membrane protein 2)
- NPHP4 (nephrocystin 4)
- ENPP1 (ectonucleotide pyrophosphatase/phosphodiesterase 1)
- ADSS2 (adenylosuccinate synthase 2)
- CCDC59 (coiled-coil domain containing 59)
- IL17RC (interleukin 17 receptor C)
- NSUN6 (NOP2/Sun RNA methyltransferase 6)
- CDC14B (cell division cycle 14B)
- ELSPBP1 (epididymal sperm binding protein 1)
- FMO2 (flavin containing dimethylaniline monoxygenase 2)
- ASMTL (acetylserotonin O-methyltransferase like)
- DCAF11 (DDB1 and CUL4 associated factor 11)
- NALF2 (NALCN channel auxiliary factor 2)
- FRZB (frizzled related protein)
- C11orf71 (chromosome 11 open reading frame 71)
- CLEC4A (C-type lectin domain family 4 member A)
- MAU2 (MAU2 sister chromatid cohesion factor)
- EBP (EBP cholestenol delta-isomerase)
- ABCG1 (ATP binding cassette subfamily G member 1)
- CCNC (cyclin C)
- FLAD1 (flavin adenine dinucleotide synthetase 1)
- RGS2 (regulator of G protein signaling 2)
- CHML (CHM like Rab escort protein)
- APMAP (adipocyte plasma membrane associated protein)
- PRCP (prolylcarboxypeptidase)
- KBTBD2 (kelch repeat and BTB domain containing 2)
- ADSL (adenylosuccinate lyase)
- ANXA7 (annexin A7)
- TMEM230 (transmembrane protein 230)
- TMEM97 (transmembrane protein 97)
- HLA-DRA (major histocompatibility complex, class II, DR alpha)
- NFKBIE (NFKB inhibitor epsilon)
- BCL6 (BCL6 transcription repressor)
- PMP22 (peripheral myelin protein 22)
- RELB (RELB proto-oncogene, NF-kB subunit)
- KIR3DL1 (killer cell immunoglobulin like receptor, three Ig domains and long cytoplasmic tail 1)
- COQ8A (coenzyme Q8A)
- JAG2 (jagged canonical Notch ligand 2)
- COMT (catechol-O-methyltransferase)
- EPS8 (EGFR pathway substrate 8, signaling adaptor)
- CLEC16A (C-type lectin domain containing 16A)
- CDC14A (cell division cycle 14A)
- RPA3 (replication protein A3)
- ALDH18A1 (aldehyde dehydrogenase 18 family member A1)
- COPZ2 (coat protein complex I subunit zeta 2)

Down-regulated or lower (76):
LINC01565, KRT85, DICER1, NTRK2, DPF2, ETHE1, RASGRP2, XBP1, HCN2, RB1, GATA3, CTBP2, RUVBL1, UTP25, ATP2A3, ARHGAP19, AQP9, PLS1, NPM1, MELK, SMNDC1, RMC1, RGS10, FGA, ZNHIT2,
MACF1, PSMD9, CA4, ALX3, ILK, DUSP1, HTR5A, ADAM23, LAX1, FOXG1, CARMIL1, MTCL1, ZNF783, AQP1, FAM149A, STXBP1, LDB3, DTNB, AMACR, AKR1B1, CTRB2, YJU2, CNPY2, ALG12, ZNF821,
CCDC15, HLA-DMA, KNL1, AMIGO2, BABAM2, CTNNA1, HDAC6, PDS5B, IMPG1, ATXN2L, PNLIPRP1, IDS, EHD1, RBM6, BHLHE40, IREB2, BCAT2, ZNF862, ATP6V1D, SH3BP5, ARHGAP22, ARHGAP35, EN1, FKBP4, CHMP1B,
FAM149B1
